Gene list: Celastrol
Species: Homo sapiens
Database: Harmonizome dataset DeepCoverMOA Drug Mechanisms of Action
Link: https://pubchem.ncbi.nlm.nih.gov/compound/122724
Set type: drug perturbation
Association: gene-small molecule associations by differential expression of gene following small molecule perturbation
Measurement: protein expression by mass spectrometry

High expression (99):
HMOX1, F10, CLU, SERPINE1, OSGIN1, ACTN2, TIMP2, MYH7B, IFRD1, SRXN1, TSPYL2, SESN2, AZGP1, GDF15, UPP1, AKR1C2, CYP4F11, MAP2, F5, TRIB3, MYH2, DNAJB4, NIBAN1, ZFP36, MT2A,
TNFSF9, MYH6, SERPINB8, PCBD2, BHLHA15, BAHCC1, GCLC, TIMP1, CTSL, CCN2, SEMG1, LRP10, SLC7A11, MT1X, HAPSTR1, OSGIN2, ARG2, BAG3, HSPA1A, TRIM16, GCLM, WDR45, ZNF697, ABCB6, CLGN,
SQSTM1, SLFN5, CDKN1A, BHMT, MAP1B, NFE2L2, HSPA6, NF1, HSPB1, NGFR, OLFML3, HSPA5, FTH1, ANGPTL4, PDCD4, LAMB3, PRG4, HSCB, CASP4, KDM6B, REEP4, ULBP1, TXNRD1, PSAP, GTPBP2,
KIAA1217, IGFBP3, SORBS1, HSPA8, MYH1, B4GALT5, ALDH1L1, PAH, SERPINI1, NQO1, SELENBP1, VTN, GSTA1, ME1, PLEK, CBR3, MAP1LC3B2, BLVRB, THBS1, C1QTNF3, AKNA, HBA1, GSTM5, SKIL

Low expression (100):
CNTRL, PER2, TMEM102, RXRG, ASF1B, ABLIM2, PKMYT1, ZNF428, DCLRE1B, FANCI, RCE1, RASA4, FOXRED2, PRR11, S100A5, OCIAD2, PITX2, RXRB, SLC25A39, LZTS1, FDXACB1, CYP24A1, RXRA, E2F2, ESPL1,
ARHGEF4, PTMA, ZNF628, ODC1, PCLAF, GTF2A1, ORC6, NTHL1, FANCD2, FANCE, RARG, GON7, WNT16, ADAM19, DDX11, RNF138, TINAGL1, EVA1C, RAD54B, RWDD1, CLCN5, PLEKHA3, HSD11B2, PEG10, PTPRU,
RRM2, IL17RB, TRIB1, RTEL1, NCAPH2, SKP2, GMNN, RTTN, TP73, FBXO5, ENDOG, KLHL2, CCN3, TCF3, TIMM8B, FAM111B, PLK1, UBE2R2, EI24, ANP32A, SAPCD2, RCN2, PPP1R35, ANTKMT, GCAT,
CCDC138, HEXD, ROS1, SORT1, PAQR4, DHCR24, EXO1, KEAP1, TEDC2, SCARA3, DHRS3, WASHC3, DDX12P, ARL2BP, ARMC6, EPOP, TONSL, PEDS1, BRIP1, CLSPN, CIP2A, PIMREG, TYMS, FANCA, CLNS1A
